CPC006 NCIH596 6H-ro 28-1675 ?-160.0
Homo sapiens, Enrichr library LINCS L1000 Chem Pert

Set type: genes differentially expressed after treatment with a drug or compound
Resource: https://clue.io/

Up-regulated or higher (102):
- CCHCR1 (coiled-coil alpha-helical rod protein 1)
- NALF2 (NALCN channel auxiliary factor 2)
- MTMR7 (myotubularin related protein 7)
- ASXL2 (ASXL transcriptional regulator 2)
- PTGDR (prostaglandin D2 receptor)
- AP2S1 (adaptor related protein complex 2 subunit sigma 1)
- NPAS1 (neuronal PAS domain protein 1)
- CNOT6 (CCR4-NOT transcription complex subunit 6)
- MAP2K2 (mitogen-activated protein kinase kinase 2)
- UBQLN2 (ubiquilin 2)
- FPGS (folylpolyglutamate synthase)
- TG (thyroglobulin)
- ACTG1 (actin gamma 1)
- MARS1 (methionyl-tRNA synthetase 1)
- FBXL12 (F-box and leucine rich repeat protein 12)
- ATP5PO (ATP synthase peripheral stalk subunit OSCP)
- CAPZA2 (capping actin protein of muscle Z-line subunit alpha 2)
- ZNF821 (zinc finger protein 821)
- IGFBP1 (insulin like growth factor binding protein 1)
- CCDC81 (coiled-coil domain containing 81)
- AK2 (adenylate kinase 2)
- MNAT1 (MNAT1 component of CDK activating kinase)
- DCAF10 (DDB1 and CUL4 associated factor 10)
- HERC6 (HECT and RLD domain containing E3 ubiquitin protein ligase family member 6)
- CD80 (CD80 molecule)
- HCRTR2 (hypocretin receptor 2)
- HTR3A (5-hydroxytryptamine receptor 3A)
- ADD3 (adducin 3)
- EAF2 (ELL associated factor 2)
- EZH1 (enhancer of zeste 1 polycomb repressive complex 2 subunit)
- JUN (Jun proto-oncogene, AP-1 transcription factor subunit)
- ATP2B1 (ATPase plasma membrane Ca2+ transporting 1)
- ETV5 (ETS variant transcription factor 5)
- CDH15 (cadherin 15)
- ADAM10 (ADAM metallopeptidase domain 10)
- XK (X-linked Kx blood group antigen, Kell and VPS13A binding protein)
- CCL25 (C-C motif chemokine ligand 25)
- CDH3 (cadherin 3)
- CRIPT (CXXC repeat containing interactor of PDZ3 domain)
- ASRGL1 (asparaginase and isoaspartyl peptidase 1)
- GPR22 (G protein-coupled receptor 22)
- PRKAG2 (protein kinase AMP-activated non-catalytic subunit gamma 2)
- INPP5K (inositol polyphosphate-5-phosphatase K)
- HDAC6 (histone deacetylase 6)
- KRT10 (keratin 10)
- ANP32A (acidic nuclear phosphoprotein 32 family member A)
- CD40 (CD40 molecule)
- ARHGAP33 (Rho GTPase activating protein 33)
- KAZALD1 (Kazal type serine peptidase inhibitor domain 1)
- CA4 (carbonic anhydrase 4)
- BTF3P11 (basic transcription factor 3 pseudogene 11)
- HNRNPA3 (heterogeneous nuclear ribonucleoprotein A3)
- CDV3 (CDV3 homolog)
- HTR2C (5-hydroxytryptamine receptor 2C)
- CASP10 (caspase 10)
- CEP72 (centrosomal protein 72)
- ZNF83 (zinc finger protein 83)
- ADSL (adenylosuccinate lyase)
- CYP2J2 (cytochrome P450 family 2 subfamily J member 2)
- FOXJ3 (forkhead box J3)
- PTPRJ (protein tyrosine phosphatase receptor type J)
- MVB12B (multivesicular body subunit 12B)
- CETN1 (centrin 1)
- HEMK1 (HemK methyltransferase 1, mitochondrial release factors N(5)-glutamine)
- CTBP2 (C-terminal binding protein 2)
- PHKB (phosphorylase kinase regulatory subunit beta)
- KRT31 (keratin 31)
- AKIRIN2-AS1
- HBB (hemoglobin subunit beta)
- LSM14A (LSM14A mRNA processing body assembly factor)
- TRIM13 (tripartite motif containing 13)
- UBE2C (ubiquitin conjugating enzyme E2 C)
- BTBD3 (BTB domain containing 3)
- AMDHD2 (amidohydrolase domain containing 2)
- ARHGAP35 (Rho GTPase activating protein 35)
- KIF5C (kinesin family member 5C)
- DDB2 (damage specific DNA binding protein 2)
- PREPL (prolyl endopeptidase like)
- AOX1 (aldehyde oxidase 1)
- ACTB (actin beta)
- EMC7 (ER membrane protein complex subunit 7)
- ASMT (acetylserotonin O-methyltransferase)
- COCH (cochlin)
- CDC14A (cell division cycle 14A)
- TRAPPC3 (trafficking protein particle complex subunit 3)
- ATP1A1 (ATPase Na+/K+ transporting subunit alpha 1)
- KXD1 (KxDL motif containing 1)
- CD7 (CD7 molecule)
- MSX1 (msh homeobox 1)
- DNAJC6 (DnaJ heat shock protein family (Hsp40) member C6)
- C5 (complement C5)
- ADGRE5 (adhesion G protein-coupled receptor E5)
- ARHGAP28 (Rho GTPase activating protein 28)
- C2CD5 (C2 calcium dependent domain containing 5)
- RAD51C (RAD51 paralog C)
- SH3BP5 (SH3 domain binding protein 5)
- CDKN1C (cyclin dependent kinase inhibitor 1C)
- DNAI2 (dynein axonemal intermediate chain 2)
- FAM149B1 (family with sequence similarity 149 member B1)
- NCR3 (natural cytotoxicity triggering receptor 3)
- PLEKHH3 (pleckstrin homology, MyTH4 and FERM domain containing H3)
- HAX1 (HCLS1 associated protein X-1)

Down-regulated or lower (53):
- ACAA2 (acetyl-CoA acyltransferase 2)
- ACKR1 (atypical chemokine receptor 1 (Duffy blood group))
- ADAM17 (ADAM metallopeptidase domain 17)
- ADAMTS2 (ADAM metallopeptidase with thrombospondin type 1 motif 2)
- ALDH6A1 (aldehyde dehydrogenase 6 family member A1)
- ARID5B (AT-rich interaction domain 5B)
- BRAP (BRCA1 associated protein)
- C2 (complement C2)
- C6orf62 (chromosome 6 open reading frame 62)
- CAPN1 (calpain 1)
- CASP2 (caspase 2)
- CCNB1 (cyclin B1)
- CEP135 (centrosomal protein 135)
- COPB2 (coat protein complex I subunit beta 2)
- COPZ1 (coat protein complex I subunit zeta 1)
- COX5A (cytochrome c oxidase subunit 5A)
- CR2 (complement C3d receptor 2)
- CYP2C9 (cytochrome P450 family 2 subfamily C member 9)
- DCAF8 (DDB1 and CUL4 associated factor 8)
- DCUN1D4 (defective in cullin neddylation 1 domain containing 4)
- DEGS1 (delta 4-desaturase, sphingolipid 1)
- DNAH3 (dynein axonemal heavy chain 3)
- DOCK6 (dedicator of cytokinesis 6)
- EBNA1BP2 (EBNA1 binding protein 2)
- EMC8 (ER membrane protein complex subunit 8)
- EPS8L1 (EPS8 signaling adaptor L1)
- FDFT1 (farnesyl-diphosphate farnesyltransferase 1)
- GFPT1 (glutamine--fructose-6-phosphate transaminase 1)
- GNG11 (G protein subunit gamma 11)
- GPLD1 (glycosylphosphatidylinositol specific phospholipase D1)
- GRM1 (glutamate metabotropic receptor 1)
- HSPH1 (heat shock protein family H (Hsp110) member 1)
- IMPG1 (interphotoreceptor matrix proteoglycan 1)
- ITCH (itchy E3 ubiquitin protein ligase)
- KAZN (kazrin, periplakin interacting protein)
- KCNA3 (potassium voltage-gated channel subfamily A member 3)
- KDSR (3-ketodihydrosphingosine reductase)
- LHCGR (luteinizing hormone/choriogonadotropin receptor)
- MAPKAPK2 (MAPK activated protein kinase 2)
- MELK (maternal embryonic leucine zipper kinase)
- NCK2 (NCK adaptor protein 2)
- NOC2L (NOC2 like nucleolar associated transcriptional repressor)
- NPR2 (natriuretic peptide receptor 2)
- NR0B1 (nuclear receptor subfamily 0 group B member 1)
- NR0B2 (nuclear receptor subfamily 0 group B member 2)
- PIK3R4 (phosphoinositide-3-kinase regulatory subunit 4)
- PNLIPRP1 (pancreatic lipase related protein 1)
- RAB11FIP2 (RAB11 family interacting protein 2)
- RAB27A (RAB27A, member RAS oncogene family)
- STAT5B (signal transducer and activator of transcription 5B)
- SUGCT (succinyl-CoA:glutarate-CoA transferase)
- TIMM9 (translocase of inner mitochondrial membrane 9)
- WASF3 (WASP family member 3)
